Impact Variation Ipscs Differentiated GSE89895 1
Homo sapiens, Enrichr library RNAseq Automatic GEO Signatures Human

Study: GSE89895
Set type: genes differentially expressed between conditions of a GEO RNA-seq study

Up-regulated or higher (250):
ACTC1, HEXA, MEF2C, SMYD1, GIPR, MSRB3, MYOM1, PLCXD3, NPPB, SLCO3A1, GUCY1A1, SMARCD3, IGFBP7, ZNF436, ZNF703, HSPB7, RNF207, ASB2, LAMB2, PLXNA2, ARHGAP24, CLIP4, FITM2, VSIR, HAND1,
SYNC, MICAL2, CRIP2, TNFRSF13B, ADAMTSL5, TMOD1, CACNA1C, MYOZ2, MYH7B, GHR, HSPB3, MYL4, NPNT, GBA1, KCNJ5, ACTN2, AJM1, FBRS, MYL2, NRAP, CASQ2, AQP10, KRT80, TCAP, LMOD2,
NKX2-6, COPZ2, BMP5, CTSA, PPP2R5B, TNNT2, ST8SIA2, TTN, STING1, NPY6RP, REEP1, MTFR1L, SLC26A9, DACT3, AQP1, RIN2, RELA, DPF3, CUEDC1, TP53INP2, STRIP2, KCNJ4, PPP1R3G, FSTL3, LMNA,
ANTXR2, TECRL, LRRC10, UNC45B, PPP1R14C, TBX5, RCSD1, FHL2, TBX3, CALCOCO1, CYB5R1, RP5-877J2.1, KLHL30, SEPTIN5, GLRB, ST3GAL1, VPS9D1, NKX2-5, MYLK3, GPAT3, MYBPC3, POPDC2, GSTM3, SRL, CTF1,
XIRP1, RRAD, HECW2, SLC40A1, FITM1, HOXB4, MTUS2, DOK7, TGM2, TBX2, DNAH10OS, KIFAP3, ENO3, MASP1, CCDC92, AKAP6, MYL3, SMPD1, EEF1A2, NRP1, RFTN1, DES, SLC47A1, ALPK2, S1PR1,
SYNPO2L, ANKRD1, COLQ, SLC4A3, AOPEP, IGF2, GPR155, PLN, MYH7, HOXB2, EFEMP2, MYO18B, DKK3, FRMD3, CAMK2B, HAND2, CLTB, ENOX1, ADRA1B, TGFB1I1, KCNA4, MYL7, PGM5, MEIS1, HSPB8,
JPH2, CLIC5, RASSF4, RASGRP3, KIF26B, PAM, TFEB, SYNM, TRIM55, ZBTB47, RCAN1, KLHL38, GPC1, DUSP26, TCEA3, ITGB1BP2, NCAM1, P4HA2, CKM, VWA7, LAMA2, LNPEP, TERF2IP, SLC5A1, LIMS2,
FGF1, NFIC, ADPRHL1, KLHL41, CRYAB, CCDC9B, CLSTN2, CASQ1, NIPAL2, DMPK, NPPA, TGFB2, TNS1, SPTB, CKMT2, H2BC21, POPDC3, C2CD2L, LTBP3, FHOD3, SIRPA, TMEM71, CORIN, AGT, NEXN,
CORO6, HOPX, CBX4, TRIM63, MITF, SYTL3, SLC8A1, TNNC1, STYXL2, POMGNT1, SYTL5, DCLK2, MEIS2, SVIL, EMILIN2, GRID1, RETREG1, RBM20, MLIP, WI2-1896O14.1, SLC30A4, TMEM40, PLCL1, MYPN, KLHDC8B,
SNTA1, CSRP3, SGCA, SLIT3, SH3RF2, LAMA4, APOBEC2, LDB3, MYH6, POPDC1, DLC1, MRAS, ARHGEF37, GATA6, GMPR, RXRG, IL11RA, FABP3, TOM1L2, TNNI1, SMPX, GATA4, FBXO32, ST8SIA5, PAG1

Down-regulated or lower (250):
ABRACL ACTL6A AIF1L ALPL AP1M2 ARHGEF19 AUNIP AURKB BLM BOD1 BORA BRD7 BUB1B BUB3 CAMKV CBX1 CCDC25 CCDC88C CCNA2 CCNB1 CCNB2 CD24 CDC50B CDC7 CDCA2
CDCA5 CDCA7 CDH1 CENPH CHAF1B CHEK1 CHEK2 CKS1B CLDN10 CLDN7 CLNS1A CNMD CPAP CRIPTO CSE1L CTBP2 CTSC DBF4 DCP2 DDIAS DEK DEPDC1B DLGAP5 DNMT3B DPPA4
DSCC1 ECT2 EEF1A1 EIF3E EML4 ENOPH1 EPB41L4B EPCAM EPHA1 EPHX3 ERCC6L ESRP1 FANCD2 FANCI FBL FGFR4 FOXA3 G3BP1 GABRB3 GAREM2 GGCT GINS1 GINS4 GLDC GMNN
GNG4 GNL3 GNPNAT1 GPR19 GRHL2 GULP1 H2AZ1 H3-3B HASPIN HDAC2 HELLS HLA-DOA HMGB1 HMGB3 HMGN1 HMMR HNRNPA1 HNRNPA2B1 HNRNPA3 HNRNPC HNRNPD HNRNPF IDH1 IQGAP2 JARID2
KDF1 KDM1A KIF11 KIF20B KIF22 KNOP1 KNTC1 KPNA2 KRTCAP3 L1TD1 LARGE2 LIN28A LIN28B LMNB1 LRRN1 LSM12 LSM2 MAD2L1 MAD2L2 MAL2 MAP7 MARVELD3 MCM3 MED28 MIS18A
MIS18BP1 MREG MSH2 MSH6 MTF2 NASP NCAPG2 NLN NPM1 NR6A1 NUDT21 NUP107 NUP205 NUP35 NUP37 NUP50 NUP54 NUS1 NUSAP1 OIP5 ORC2 OTULINL OVOL2 PABPC1 PAICS
PAK1 PALD1 PASK PCNA PELI1 PHC1 PHF5A PHGDH PIF1 PLEKHG6 PNPLA5 POLR3G POU5F1 PPAT PPP1CC PREX2 PRIM1 PRIM2 PROKR1 PROSER1 PRSS8 PSAT1 PSIP1 PSRC1 PTBP3
PTGES3 PTMA PTPRZ1 RAB11FIP4 RAD18 RAD51AP1 RAD54L RAN RANBP1 RBM47 RCC1 RCC2 RFC4 RFWD3 RNASEH2A RP11-382A20.3 RP5-862P8.2 RPA3 RPL4 RPS6KA1 RPSA RRAS2 SALL4 SCG3 SEMA6A
SEPHS1 SEPTIN3 SERBP1 SET SFRP2 SGO1 SHMT1 SINHCAF SLC7A8 SMARCD1 SMARCD2 SNRNP40 SNRPD1 SNRPF SNX5 SOX2 SPAG5 SPC25 SRPK1 SSRP1 SUMO1 SUMO2 TAF4B TERF1 TERT
TGIF1 THEMIS2 TIMELESS TMA16 TMPO TRAIP TRIM71 TRIP13 TTK TUBB2B UBA2 UBE2K UGT3A2 UGT8 USP44 UTP18 VASH2 VRK1 VRTN WDHD1 YWHAE ZIC2 ZNF589 ZSCAN10 ZWILCH
